Organism: Homo sapiens
Source: Enrichr library LINCS L1000 Chem Pert
Set type: genes differentially expressed after treatment with a drug or compound
Resource: https://clue.io/

Up-regulated or higher (152):
AASS, ABCD3, ADCYAP1, ADH5, AFF1, AGO2, AK2, ALG12, APOOL, AQP1, ARHGAP19, ARHGAP22, ARHGAP28, ARHGAP33, ARHGAP35, ARHGEF3, ARID5B, ARL6IP1, ARMC1, ATOSB, ATP1A1, ATP5F1D, ATXN10, BSPRY, BTF3P11,
CACNG4, CAPZA2, CBLL1, CCKAR, CCND1, CCND2, CCR9, CD44, CDC27, CDHR1, CENPC, CEP104, CFH, CLCNKB, CLDN7, CNMD, CPD, CST6, CTRB2, DCAF11, DDX28, DGCR11, DICER1, DNAI2, DNMT1,
DPM2, DTL, DTNA, DUSP5, DVL1, DYNC1LI2, DYSF, EDA, EMC7, EN1, ESR1, FAIM, FLJ42627, FOXC2, FZD3, GAPDH, GPR22, GTF2H2B, HAVCR1, HEBP1, HEMK1, HLF, HLTF, HNF4G, HOMER2,
HSP90B1, HSPA1L, HUS1, IBTK, IFNGR1, IGHM, IKZF1, IL27RA, INO80B, IPPK, ISYNA1, JPT2, KCNJ12, KCNJ3, KDM4A, KIF18B, KIF22, LAMP2, LAP3, LOXL3, MACO1, MARF1, MELK, MRM1, NEMP1,
NOTCH1, NPEPL1, NPHP4, NPTN, NR0B1, NR0B2, NUDT21, OGFRL1, OGT, OR10J1, OSBPL7, PAX4, PHKB, PLA2G2E, PLCE1, PPCDC, PPFIBP2, PRDX3, PRPF18, PRX, PTK2B, PTMA, REEP4, REG1CP, RETSAT,
RGS9, RNASEH2A, RNGTT, RPA1, RREB1, SEC63, SERPINB13, SFRP1, SHTN1, SIRT3, SMC1A, SMC3, SMYD3, SYTL2, TANC2, TCP11L1, TGFB2, TLL2, TMPRSS3, TOX4, UBQLN2, UTP14A, UTP25, ZC3H7B, ZNF512B,
ZNF586, ZWINT

Down-regulated or lower (114):
- ABCG1 (ATP binding cassette subfamily G member 1)
- ABLIM1 (actin binding LIM protein 1)
- ACAT1 (acetyl-CoA acetyltransferase 1)
- ACO2 (aconitase 2)
- ACTB (actin beta)
- ADD3 (adducin 3)
- ADM (adrenomedullin)
- ADO (2-aminoethanethiol dioxygenase)
- AGBL2 (AGBL carboxypeptidase 2)
- AIMP2 (aminoacyl tRNA synthetase complex interacting multifunctional protein 2)
- ALDH9A1 (aldehyde dehydrogenase 9 family member A1)
- ALDOA (aldolase, fructose-bisphosphate A)
- ALX3 (ALX homeobox 3)
- APPBP2 (amyloid beta precursor protein binding protein 2)
- ARHGAP33 (Rho GTPase activating protein 33)
- ARL3 (ARF like GTPase 3)
- ATP6V1D (ATPase H+ transporting V1 subunit D)
- B4GALT3 (beta-1,4-galactosyltransferase 3)
- BABAM2 (BRISC and BRCA1 A complex member 2)
- BCAT1 (branched chain amino acid transaminase 1)
- BLCAP (BLCAP apoptosis inducing factor)
- BNIP3L (BCL2 interacting protein 3 like)
- BPIFA1 (BPI fold containing family A member 1)
- BUB1 (BUB1 mitotic checkpoint serine/threonine kinase)
- CACNA1I (calcium voltage-gated channel subunit alpha1 I)
- CALM1 (calmodulin 1)
- CAPNS1 (calpain small subunit 1)
- CAPRIN2 (caprin family member 2)
- CCDC28A (coiled-coil domain containing 28A)
- CCN2 (cellular communication network factor 2)
- CCND3 (cyclin D3)
- CCT8 (chaperonin containing TCP1 subunit 8)
- CDC34 (cell division cycle 34, ubiquitin conjugating enzyme)
- CHEK2 (checkpoint kinase 2)
- CISD1 (CDGSH iron sulfur domain 1)
- CLEC1B (C-type lectin domain family 1 member B)
- CLPP (caseinolytic mitochondrial matrix peptidase proteolytic subunit)
- COL8A1 (collagen type VIII alpha 1 chain)
- COPB2 (coat protein complex I subunit beta 2)
- CPSF1 (cleavage and polyadenylation specific factor 1)
- CREBBP (CREB binding lysine acetyltransferase)
- CSNK1A1 (casein kinase 1 alpha 1)
- CSNK2A1 (casein kinase 2 alpha 1)
- CSPG4 (chondroitin sulfate proteoglycan 4)
- CYP1A1 (cytochrome P450 family 1 subfamily A member 1)
- CYP2A7 (cytochrome P450 family 2 subfamily A member 7)
- DAXX (death domain associated protein)
- DCAF7 (DDB1 and CUL4 associated factor 7)
- DEPDC5 (DEP domain containing 5, GATOR1 subcomplex subunit)
- DHRS12 (dehydrogenase/reductase 12)
- DHRS2 (dehydrogenase/reductase 2)
- DNAJB1 (DnaJ heat shock protein family (Hsp40) member B1)
- DTYMK (deoxythymidylate kinase)
- DYNLL1 (dynein light chain LC8-type 1)
- DYRK1B (dual specificity tyrosine phosphorylation regulated kinase 1B)
- EBP (EBP cholestenol delta-isomerase)
- EFCAB14 (EF-hand calcium binding domain 14)
- EIF5A (eukaryotic translation initiation factor 5A)
- ELP5 (elongator acetyltransferase complex subunit 5)
- EPHB1 (EPH receptor B1)
- ESRP2 (epithelial splicing regulatory protein 2)
- ETV1 (ETS variant transcription factor 1)
- ETV5 (ETS variant transcription factor 5)
- EYA2 (EYA transcriptional coactivator and phosphatase 2)
- FAM174B (family with sequence similarity 174 member B)
- FAM184A (family with sequence similarity 184 member A)
- FBN1 (fibrillin 1)
- FERMT2 (FERM domain containing kindlin 2)
- FKBP4 (FKBP prolyl isomerase 4)
- FLOT1 (flotillin 1)
- FPGT (fucose-1-phosphate guanylyltransferase)
- FXYD6 (FXYD domain containing ion transport regulator 6)
- GGTLC2 (gamma-glutamyltransferase light chain 2)
- GNG11 (G protein subunit gamma 11)
- GP2 (glycoprotein 2)
- H2BC8 (H2B clustered histone 8)
- HAND2 (heart and neural crest derivatives expressed 2)
- HBB (hemoglobin subunit beta)
- HCN2 (hyperpolarization activated cyclic nucleotide gated potassium and sodium channel 2)
- HDGFL3 (HDGF like 3)
- HLA-DMA (major histocompatibility complex, class II, DM alpha)
- HPCAL4 (hippocalcin like 4)
- HROB (homologous recombination factor with OB-fold)
- HS3ST1 (heparan sulfate-glucosamine 3-sulfotransferase 1)
- HSP90AB1 (heat shock protein 90 alpha family class B member 1)
- ICAM1 (intercellular adhesion molecule 1)
- IGFBP1 (insulin like growth factor binding protein 1)
- INPP1 (inositol polyphosphate-1-phosphatase)
- IPO13 (importin 13)
- JMJD6 (jumonji domain containing 6, arginine demethylase and lysine hydroxylase)
- KIF14 (kinesin family member 14)
- METRN (meteorin, glial cell differentiation regulator)
- MTERF3 (mitochondrial transcription termination factor 3)
- NGRN (neugrin, neurite outgrowth associated)
- NPEPL1 (aminopeptidase like 1)
- NPRL2 (NPR2 like, GATOR1 complex subunit)
- PCM1 (pericentriolar material 1)
- PLAAT1 (phospholipase A and acyltransferase 1)
- PPIG (peptidylprolyl isomerase G)
- PRB1 (proline rich protein BstNI subfamily 1)
- RPN1 (ribophorin I)
- RTN2 (reticulon 2)
- SCARB1 (scavenger receptor class B member 1)
- SESN1 (sestrin 1)
- SIRAL2 (SIR2 antiphage like 2)
- SKIC2 (SKI2 subunit of superkiller complex)
- SKP1 (S-phase kinase associated protein 1)
- STAT5B (signal transducer and activator of transcription 5B)
- TIMM17B (translocase of inner mitochondrial membrane 17B)
- TLR4 (toll like receptor 4)
- TNFRSF4 (TNF receptor superfamily member 4)
- TP53BP1 (tumor protein p53 binding protein 1)
- USP6NL (USP6 N-terminal like)
- ZNF862 (zinc finger protein 862)

Gene set: CPC012 A375 6H-k784-3187-10.0
